CPC006 MCF7 24H-nsc 23766-160.0
Homo sapiens, Enrichr library LINCS L1000 Chem Pert

Set type: genes differentially expressed after treatment with a drug or compound
Resource: https://clue.io/

Up-regulated or higher (23):
- ALDH9A1 (aldehyde dehydrogenase 9 family member A1)
- ALDOA (aldolase, fructose-bisphosphate A)
- APOE (apolipoprotein E)
- ARID4B (AT-rich interaction domain 4B)
- ATRX (ATRX chromatin remodeler)
- BMP7 (bone morphogenetic protein 7)
- CA3 (carbonic anhydrase 3)
- CDK13 (cyclin dependent kinase 13)
- CLEC1B (C-type lectin domain family 1 member B)
- HTR5A (5-hydroxytryptamine receptor 5A)
- IFT122 (intraflagellar transport 122)
- ITCH (itchy E3 ubiquitin protein ligase)
- KCND3 (potassium voltage-gated channel subfamily D member 3)
- KCNJ12 (potassium inwardly rectifying channel subfamily J member 12)
- KCNK7 (potassium two pore domain channel subfamily K member 7)
- MSX1 (msh homeobox 1)
- NR1H2 (nuclear receptor subfamily 1 group H member 2)
- OR7A5 (olfactory receptor family 7 subfamily A member 5)
- PGGT1B (protein geranylgeranyltransferase type I subunit beta)
- PLPBP (pyridoxal phosphate binding protein)
- PROS1 (protein S)
- SOX4 (SRY-box transcription factor 4)
- ZBTB3 (zinc finger and BTB domain containing 3)

Down-regulated or lower (43):
- NET1 (neuroepithelial cell transforming 1)
- ELSPBP1 (epididymal sperm binding protein 1)
- DRD1 (dopamine receptor D1)
- CBLB (Cbl proto-oncogene B)
- TWF2 (twinfilin actin binding protein 2)
- CASKIN2 (CASK interacting protein 2)
- EIF3M (eukaryotic translation initiation factor 3 subunit M)
- COPS8 (COP9 signalosome subunit 8)
- RASGRP2 (RAS guanyl releasing protein 2)
- CLN3 (CLN3 lysosomal/endosomal transmembrane protein, battenin)
- CD7 (CD7 molecule)
- CHD7 (chromodomain helicase DNA binding protein 7)
- ARG1 (arginase 1)
- ANKRA2 (ankyrin repeat family A member 2)
- CEP135 (centrosomal protein 135)
- ZDHHC6 (zDHHC palmitoyltransferase 6)
- FGA (fibrinogen alpha chain)
- ANKRD12 (ankyrin repeat domain 12)
- LBR (lamin B receptor)
- KIFBP (kinesin family binding protein)
- TEDC2 (tubulin epsilon and delta complex 2)
- EP300 (EP300 lysine acetyltransferase)
- ATF7IP (activating transcription factor 7 interacting protein)
- ICMT (isoprenylcysteine carboxyl methyltransferase)
- DICER1 (dicer 1, ribonuclease III)
- CPA2 (carboxypeptidase A2)
- ABCC6 (ATP binding cassette subfamily C member 6)
- CTNNA1 (catenin alpha 1)
- STK25 (serine/threonine kinase 25)
- PECR (peroxisomal trans-2-enoyl-CoA reductase)
- GORASP2 (golgi reassembly stacking protein 2)
- BMAL1 (basic helix-loop-helix ARNT like 1)
- FAM149B1 (family with sequence similarity 149 member B1)
- AGXT (alanine--glyoxylate aminotransferase)
- C2CD5 (C2 calcium dependent domain containing 5)
- YJU2 (YJU2 splicing factor homolog)
- COPS7B (COP9 signalosome subunit 7B)
- CD86 (CD86 molecule)
- AICDA (activation induced cytidine deaminase)
- CD81 (CD81 molecule)
- CARD14 (caspase recruitment domain family member 14)
- CAPN3 (calpain 3)
- SNCA (synuclein alpha)
